Gene set: Sfrp5 KO mouse GSE37514 sample 54
Species: Mus musculus
Database: Enrichr library Gene Perturbations from GEO
Study: GSE37514
Set type: genes differentially expressed after knockdown, knockout, mutation or overexpression of the named gene
Resource: http://www.ncbi.nlm.nih.gov/geo/

Up-regulated or higher (318):
Dnaaf6, Ppp1r14a, Cxcl13, Apobec3, Gm5471, Gpnmb, LOC433053, Dnajc22, Rspo1, Rplp1, Snord95, Ascl3, Ankub1, Scgb1a1, Naaladl2, Rasgef1b, Igk-V1, Mir124a-2, Prm1, Zfp825, Fgr, Cfap299, Zfp1006, Sfrp4, Lcn2,
Hbq1a, Plekho1, Zfp971, Ceacam16, Igkv4-80, C1qa, Apod, Bpifa3, Tmem51os1, Npn2, Mia, Saa3, Niban3, Sult1c2, D1Pas1, G530011O06Rik, Trmt11, Fgf10, Gm5617, Gm5174, Mrap, Zfp930, Trim54, Ear1, Riiad1,
Abraxas1, Lrrn4, Krt14, Cox6b2, Capsl, Adam28, Gpm6a, Hoxa6, Acot2, Cybrd1, Eddm13, Emp3, Or5p61, Potefam1, Cox8b, Rai2, Defb12, 2410024N13Rik, Ccl5, Cfhr2, Lgals7, Gdf6, Ttc39d, Ap1s2, H1f9,
Anxa8, Cxcl14, Chst4, Coro1a, Zfp991, Mir342, F420014N23Rik, Zfp975, Fam3d, Zfp455, Ikzf3, Mpzl2, Zfp950, Wfdc2, Ddx4, Medag, Nxpe5, Lcn10, Pate5, Chrm4, Gprasp2, Ccl8, Lypd4, Plet1, Semp2l2b,
H2-DMa, Slc16a12, Lcn9, Or6b2, Tpd52l1, Ifi27l2a, Armc3, Lrfn3, As3mt, Wt1os, Gpx5, Dusp10, Erdr1x, Cd200r1l, Cyba, Retreg1, Trim30e-ps1, Pnp, Gm6133, Bex1, Rgs2, Mir703, Lcn5, Defb20, Dmkn,
Defb48, Zfp931, Akap3, Tuft1, Gjb5, Scd2, Nudt10, Tmem69, Rnase10, Cs, Grem2, Zfp449, Gm4871, Sumo1, Mir126a, Dnajb3, Mbd6, Ovch2, Cstdc2, Tmem267, Cetn4, Cd74, 1700071K01Rik, Fndc1, Sp140,
Kcnmb1, Krtdap, Enkur, Rnf5, Ms4a4c, Spata4, Cdh11, Zfp268, Hmgb1-rs17, Lcn8, Anp32-ps, Mir694, Gm6548, Acot10, Gm13033, Or10g3b, Cd200l1, Ptn, Jchain, Rpl14-ps1, Ociad2, Ms4a6d, Ttc9, Defb41, Krtap3-2,
Scgb1b29, Cldn10, Spz1, Ubl5b, Atp5mc2, Il12rb2, H4c11, B3galt5, Agpat2, Tns4, Or6c213, Igkv1-117, Nme5, Defb42, BC037034, Apol9b, Clec2m, Nkain4, Efcab10, Rhoc, Dppa3, Spp1, Daw1, Macroh2a2, Slpi,
Clip4, G6pd2, Borcs7, Ankrd69, Hoatz, Lrrc37, Id2, Krt23, 4930474N05Rik, Mmp2, Adgre1, Zfp1008, Il18, Defb19, Cfap161, Cd59b, Stat4, Klrc1, Dapp1, Tmprss2, Tmem150a, Gcnt1, Casp1, Ubd, Acta1,
Pofut4, Upk1b, Dennd11, Spi1, 5730507C01Rik, Il18r1, Lgals2, BC094916, Rnaseh2c, Arxes1, Gm5589, Prb1b, Ccdc148, Osr1, Serpine1, Zfp472, Gjb3, Tlr11, 4930483J18Rik, Vmn2r22, Lcn3, Ipcef1, Tram2, Zbed3, Cfap90,
Gm10190, A630089N07Rik, BC061237, Spink2, Igkv10-96, Krt8, Galnt12, Mup6, Lilrb4a, Cyct, Fmod, Phtf1os, Spink12, Pyroxd2, Csrp2, Hsd17b3, Cd8b1, Teddm2, Cfap77, Spag11b, Cst11, Tspan8, Ms4a6c, Rwdd2a, Acsm3,
Dleu2, Fuom, Cfap69, Zfp986, Catip, Ear2, Grk4, Zfp960, Plac8, Pkhd1l1, Gm10144, Gm11810, Stfa1, Igkj1, Nlrp5, Phf11a, Bcl6, Gm1110, Bhlhe41, Tlr13, Spink11, Dcpp1, Pcbp1, Or10d4, Ano1,
Upk3b, Impdh2, Vmn2r14, Ifi211, Krt19, Ppp1r2-ps7, Rsph14, Trgv6, Egr2, Cst12, C1s2, Or4x13, Klk1b11, Mir142, Mir218-1, Ppp1r36, Ckb, Mir100hg

Down-regulated or lower (282):
Vpreb1a, Slc40a1, Mir9-1, Or5b12, Fank1, Yipf1, Mir181b-1, Odf1, Gm3173, Tshb, Gbp4, Defb37, Sfrp5, Vmn1r83, Nap1l3, Gas2, Ms4a4a, Fgf13, Ptchd4, P2rx1, 4930486L24Rik, Eif1ad6, Slco1a4, Mir17, Or5m11b,
Asb7, Mir672, Npy, Or1e23, Ckap2, Tnfrsf18, Tmem50b, Sgk1, Atp6v1g3, Vmn2r74, Fhl5, Gm5627, Xlr, Vmn1r185, Tgtp1, Lipf, Ifna16, Mir92b, Gabrg3, Cuzd1, Snx25, Tas2r137, Mir106b, Prl8a1, Gm4952,
Clec4a4, Or4c104, Or8c13, Snord73b, Glb1l3, BC048679, Defb23, Neil3, Bcl2l15, Or2r11, Mir379, Trdn, Cfap96, Fas, Ca2, Or5h24-ps1, Crisp1, Defb43, Or10ag53, Tlr6, Defb40, Ppbp, Wfdc16, Gcnt3, Sgo2a,
Defb14, Snord53, Bloc1s3, Cpn1, Or5ak24, Gca, Dus1l, Fat4, Gpr82, Ifit3, Defb22, Dsc2, Defb38, Gprin1, Cwh43, Or8g52, Lonrf2, Bsph2, Khdc1a, Ces1b, Spint3, Mir122, Bhlhe40, Mir224, Or4a73,
AY761185, Peg10, Snord57, Usf3, Defb2, Clca1, Odam, Gm10644, Vmn2r1, BC030499, Acbd7, Wfdc13, Cyp4a12a, Gsto1, Pramel27, Mir541, Defb1, Gm3696, Adam34l, Rnf144b, Abcb5, Or2t49, Olfr197, Nmrk1, Fra10ac1,
Kcnj2, Tmem71, Arhgap19, LOC100045026, Syt14, Ranbp3l, 2810032G03Rik, Or2d2b, Rln1, BC031361, Atp13a4, Atp8a1, Cox18, Atp2b3, Or7g17, Or10ak9, Fbxo5, Ch25h, Tas2r108, Ifit1, OLFR64, Or13a1, Mep1a, Rnase12, Wfdc8,
Tnc, Atp10d, Mir542, Adh4, Fam117b, Or4b12, Slc25a32, Cd209f, Abhd3, Fbxo36, Rp1, Npy6r, Mthfd1l, Nup50l, Or10v1, Or10h1, Defb11, Kng2, Atg4a, Or10d4b, Jade3, Spink8, 3010085J16Rik, Fam186a, AY512931,
Opn5, Or4c52, Ces5a, Jph1, Cpm, Pate2, Vmn1r216, Arl3, Or11h4, Krtap10-4, Cutc, Defb39, Spink13, Hebp2, Or13g1, Or13d1, Pfkfb4, Vmn2r60, Wee2, Ppnr, Defb28, Txndc16, Ceacam10, Stc1, Acta2,
Vmn1r35, Gm5941, Dapl1, Folh1, Or9g20, Ca4, Or52ae9, Skint11, Cyp4a12b, Wfdc15b, Gpr50, Cck, Zfp459, Zfp791, Defb26, Defb9, Slc38a4, Or14c45, Gm11437, Or5w11, A230083G16Rik, Or52s6, Mir463, Mir182, Klhl4,
Krtap5-3, Or6c8, Or6c8b, Mir20a, Wfdc9, Cyp2d11, Ric1, Tmem273, Magi2, Platr8, Tspan2, Pp2d1, Or5t15, Cldn24, Mir679, Cenpf, Slc46a2, Neto2, Akr1c19, Cds1, Ttk, Or6b6, Tut1, Rasl2-9, Slc10a1,
Sack1d, Gm5424, Ednrb, Serpina1f, Gbp6, Cyp2c39, Spink10, Armcx1, Cldn8, Pln, B430209F14Rik, Pla2r1, Nxf3, Dlx1as, Cish, Or12k5, Mir301b, Or51a25, Mirlet7b, Mir376b, Snord3a, Olfr908, Wfdc11, Pgf, Dsn1,
Rnase2a, Wfdc6a, Fmr1nb, Zfp979, Or8g33, Or5ak20, Snca
